CPC001 PC3 6H-ag 592-10.0
Homo sapiens, Enrichr library LINCS L1000 Chem Pert

Set type: genes differentially expressed after treatment with a drug or compound
Resource: https://clue.io/

Up-regulated or higher (44):
- JMJD7 (jumonji domain containing 7)
- ARHGAP22 (Rho GTPase activating protein 22)
- PTK2B (protein tyrosine kinase 2 beta)
- SLC27A3 (solute carrier family 27 member 3)
- MVB12B (multivesicular body subunit 12B)
- UBQLN2 (ubiquilin 2)
- MELK (maternal embryonic leucine zipper kinase)
- KRT12 (keratin 12)
- FBXL12 (F-box and leucine rich repeat protein 12)
- COPS8 (COP9 signalosome subunit 8)
- UBE2C (ubiquitin conjugating enzyme E2 C)
- CPD (carboxypeptidase D)
- SSTR3 (somatostatin receptor 3)
- EPOR (erythropoietin receptor)
- ASPH (aspartate beta-hydroxylase)
- HSP90B1 (heat shock protein 90 beta family member 1)
- CDH3 (cadherin 3)
- HSPH1 (heat shock protein family H (Hsp110) member 1)
- TMEM258 (transmembrane protein 258)
- FOXG1 (forkhead box G1)
- BTF3P11 (basic transcription factor 3 pseudogene 11)
- FLJ42627 (uncharacterized LOC645644)
- OGFOD1 (2-oxoglutarate and iron dependent oxygenase domain containing 1)
- ADH5 (alcohol dehydrogenase 5 (class III), chi polypeptide)
- AP2S1 (adaptor related protein complex 2 subunit sigma 1)
- COPZ1 (coat protein complex I subunit zeta 1)
- GRID2 (glutamate ionotropic receptor delta type subunit 2)
- CACFD1 (calcium channel flower domain containing 1)
- ASRGL1 (asparaginase and isoaspartyl peptidase 1)
- CEP76 (centrosomal protein 76)
- RPAP1 (RNA polymerase II associated protein 1)
- IGHM (immunoglobulin heavy constant mu)
- FGFR3 (fibroblast growth factor receptor 3)
- IL27RA (interleukin 27 receptor subunit alpha)
- ATP6V1E1 (ATPase H+ transporting V1 subunit E1)
- DR1 (down-regulator of transcription 1)
- ZNF586 (zinc finger protein 586)
- AASS (aminoadipate-semialdehyde synthase)
- ASPN (asporin)
- ADCY2 (adenylate cyclase 2)
- CDC42SE1 (CDC42 small effector 1)
- BSPRY (B-box and SPRY domain containing)
- CCL25 (C-C motif chemokine ligand 25)
- DICER1 (dicer 1, ribonuclease III)

Down-regulated or lower (22):
AHNAK, ARHGAP28, ARHGAP32, ARHGAP33, ASMT, ATF1, BCAR3, BLMH, CARMIL1, CCL4, CLEC7A, CPNE6, CYP2C9, EIF5A, ERN1, FGA, HBB, HNRNPH3, MAMLD1, NFIL3, SMARCD2, ZNF91
